Organism: Homo sapiens
Source: Harmonizome dataset Tahoe Therapeutics Tahoe 100M Perturbation Atlas
Set type: drug perturbation
Association: gene-drug perturbation associations by differential expression of gene following drug perturbation
Measurement: gene expression by RNA-seq

Increased expression (100):
- SERPINA1 (serpin family A member 1)
- C3 (complement C3)
- AKAP12 (A-kinase anchoring protein 12)
- RPL3 (ribosomal protein L3)
- LDHA (lactate dehydrogenase A)
- APLP2 (amyloid beta precursor like protein 2)
- SAMD4A (sterile alpha motif domain containing 4A)
- DSPP (dentin sialophosphoprotein)
- SVIL (supervillin)
- EEF2 (eukaryotic translation elongation factor 2)
- SERPINE1 (serpin family E member 1)
- TNS1 (tensin 1)
- ERRFI1 (ERBB receptor feedback inhibitor 1)
- MCL1 (MCL1 apoptosis regulator, BCL2 family member)
- HSP90AB1 (heat shock protein 90 alpha family class B member 1)
- MYH9 (myosin heavy chain 9)
- HIVEP2 (HIVEP zinc finger 2)
- VEGFA (vascular endothelial growth factor A)
- RPL13A (ribosomal protein L13a)
- TF (transferrin)
- GRB10 (growth factor receptor bound protein 10)
- KRT18 (keratin 18)
- CRIM1 (cysteine rich transmembrane BMP regulator 1)
- FAT1 (FAT atypical cadherin 1)
- NDRG1 (N-myc downstream regulated 1)
- FAM107B (family with sequence similarity 107 member B)
- CANX (calnexin)
- PLEC (plectin)
- HSPA8 (heat shock protein family A (Hsp70) member 8)
- IGFBP1 (insulin like growth factor binding protein 1)
- FLNA (filamin A)
- ASPH (aspartate beta-hydroxylase)
- SMAD3 (SMAD family member 3)
- PITPNC1 (phosphatidylinositol transfer protein cytoplasmic 1)
- HNRNPA1 (heterogeneous nuclear ribonucleoprotein A1)
- RPS4X (ribosomal protein S4 X-linked)
- SEPTIN9 (septin 9)
- PPP3CA (protein phosphatase 3 catalytic subunit alpha)
- DNAJC5 (DnaJ heat shock protein family (Hsp40) member C5)
- SORL1 (sortilin related receptor 1)
- RPL18A (ribosomal protein L18a)
- HSPA1B (heat shock protein family A (Hsp70) member 1B)
- PPP1R15A (protein phosphatase 1 regulatory subunit 15A)
- INSIG2 (insulin induced gene 2)
- DNAJB1 (DnaJ heat shock protein family (Hsp40) member B1)
- TCP1 (t-complex 1)
- FAM13A (family with sequence similarity 13 member A)
- ANGPTL2 (angiopoietin like 2)
- RPS4Y1 (ribosomal protein S4 Y-linked 1)
- HSPA1A (heat shock protein family A (Hsp70) member 1A)
- HNRNPA2B1 (heterogeneous nuclear ribonucleoprotein A2/B1)
- RASA2 (RAS p21 protein activator 2)
- SPTBN1 (spectrin beta, non-erythrocytic 1)
- ERO1A (endoplasmic reticulum oxidoreductase 1 alpha)
- OPTN (optineurin)
- FAM219A (family with sequence similarity 219 member A)
- NPTN (neuroplastin)
- EEF1G (eukaryotic translation elongation factor 1 gamma)
- TNFRSF21 (TNF receptor superfamily member 21)
- LMO7 (LIM domain 7)
- SET (SET nuclear proto-oncogene)
- DNAH5 (dynein axonemal heavy chain 5)
- LMCD1 (LIM and cysteine rich domains 1)
- TMEM181 (transmembrane protein 181)
- NDUFV2 (NADH:ubiquinone oxidoreductase core subunit V2)
- NCOR2 (nuclear receptor corepressor 2)
- TPM3 (tropomyosin 3)
- DCBLD2 (discoidin, CUB and LCCL domain containing 2)
- YTHDC1 (YTH N6-methyladenosine RNA binding protein C1)
- SHB (SH2 domain containing adaptor protein B)
- KALRN (kalirin RhoGEF kinase)
- CLTB (clathrin light chain B)
- ATF3 (activating transcription factor 3)
- ITGA6 (integrin subunit alpha 6)
- SPATS2L (spermatogenesis associated serine rich 2 like)
- TNS3 (tensin 3)
- ANKRD1 (ankyrin repeat domain 1)
- PCBP2 (poly(rC) binding protein 2)
- BLCAP (BLCAP apoptosis inducing factor)
- KRT23 (keratin 23)
- DIAPH1 (diaphanous related formin 1)
- CEP250 (centrosomal protein 250)
- MYL12A (myosin light chain 12A)
- RPL11 (ribosomal protein L11)
- MACF1 (microtubule actin crosslinking factor 1)
- BCL2L1 (BCL2 like 1)
- FLNB (filamin B)
- GBE1 (1,4-alpha-glucan branching enzyme 1)
- AKAP13 (A-kinase anchoring protein 13)
- HNRNPA3 (heterogeneous nuclear ribonucleoprotein A3)
- TPM1 (tropomyosin 1)
- OSBPL10 (oxysterol binding protein like 10)
- KRT19 (keratin 19)
- NEDD9 (neural precursor cell expressed, developmentally down-regulated 9)
- RIGI (RNA sensor RIG-I)
- CALR (calreticulin)
- ZSWIM6 (zinc finger SWIM-type containing 6)
- HNRNPU (heterogeneous nuclear ribonucleoprotein U)
- CTSB (cathepsin B)
- CDHR2 (cadherin related family member 2)

Decreased expression (100):
APOB FN1 IGF2 PLCB1 FNDC3B GPC6 ELL2 SCD SLC38A2 SERPINA3 ZMYND8 LRMDA ACSL4 MAN1A1 GAPDH MAML2 EHBP1 GPC3 TRIM26 FBF1 EML4 APOA2 TMEM123 NPAS2 MBNL3
SOX5 PTPRM RPS6 RPS24 PDGFB H1-0 ROBO1 MDM2 ZBTB20 PTBP3 RERE PTPRK VPS54 MT2A RBM39 STAU1 UBE2D2 SLC38A1 TFPI TM4SF1 LYZ PHF3 RPLP1 DST SLC6A14
EIF4G3 FTL MAP1B NCOA7 PEG10 RPS6KA3 RPLP2 RACK1 CCDC146 GSE1 GDF15 KMT2E DENND4A SCN9A ARID4B TPST1 HMGA1 HIF1A LRRTM4 NCOR1 TPT1 FNDC3A RPL34 ABCA1 PTP4A1
CP MAGI2 MAP4K3 JMJD1C TNRC6B CALD1 IRF2BP2 IGF2BP2 TLK1 DLC1 BHLHE40 RPS21 ROCK2 MALT1 KIF5B SNTB1 AHR ITIH2 MBNL1 PTCHD4 ZFAND3 A2M MARCKS MAP4 RNF213

Gene list: Artesunate_HepG2/C3A
Artesunate perturbation in HepG2/C3A cell line (Tahoe Therapeutics)
